Gene set: BRD-K85066228
Species: Homo sapiens
Database: Harmonizome dataset LINCS L1000 CMAP Chemical Perturbation Consensus Signatures
Set type: small molecule perturbation
Association: gene-small molecule associations by differential expression of gene following small molecule perturbation
Measurement: gene expression by L1000 assay

Increased expression (205):
IKBKB, FAT1, KCNA4, ARNT2, SNX13, GGA2, AKT1, ABCA3, FUT2, SAV1, MAN2B1, FRMD4A, PTPRF, GCNT3, MET, HLA-DPA1, L3MBTL1, CD151, PGRMC1, CEP170B, HTATIP2, DLG5, GPD2, MDK, OMG,
CLK2, FGG, PLA1A, ASPH, PATJ, TLR2, GHRH, MKRN3, SGK2, TBX6, GPR143, SEMA4F, SYNGR2, INPP1, F13A1, DOCK1, AQP5, ZNF195, HLA-DMA, RASGRF1, CPT1A, GABRE, CDK2, STX4, SPINK5,
XPO6, PMP2, ZNF112, TDP1, LRIG1, PNMT, INF2, PON2, GPR161, CCL2, DRAM1, PRSS12, ZNF133, KIF5C, CELSR1, SLC22A5, TESMIN, ELOVL1, HOXB2, EPHB4, PRSS21, FN3KRP, DAB2, MOXD1, TYR,
EFNA4, PMVK, EEA1, KDM4B, FARP1, SLC67A1, SMARCA5, NASP, ZBED5, LIG1, AHCYL1, IER3, LMF1, DZANK1, METTL9, HOXB6, EPCAM, CACNA1D, CIB2, SFTPA2, RBM17, MASP1, ENTREP3, BRD7, FAM114A1,
CLUHP3, GSDME, HABP2, LARP7, TRPC4AP, MALL, HLA-DRB6, SPTBN2, C4BPA, NEDD4L, NOS3, ELMO3, CLUL1, SFMBT1, PLPP2, MORC4, GLRB, IRAK4, CX3CL1, SERPINA6, MKS1, CD209, SFTPD, ISYNA1, TMC6,
SHC3, TERF2, RGS1, PCBD1, MAP3K6, DNMT1, AQP6, UXS1, ECH1, LYRM1, PCDHGB6, LCMT1, MYC, AP1B1, BMP4, MAS1, PLEKHA1, ROR2, LAD1, KRT8, HLA-DQB2, BICDL1, UGP2, RAN, SHANK2,
TMEM134, CRIP1, H2AC13, ZNF14, CLNS1A, POLDIP2, MSX1, JMJD7, WWC1, MAGI2, KCNN4, LRFN4, RNASE1, HS3ST1, CYFIP1, HDAC11, HOXB5, MMP26, ELF3, ANKRD26, NRGN, DMBT1, EPS8, CREB3L2, CCS,
CDK20, HNRNPF, DDX52, PAFAH1B3, FILIP1L, TMEM63A, EFNA5, HOXA11, RAB17, RUFY1, VIM, PVR, WFDC2, TPP1, CST5, PKP3, PAQR4, AMFR, SCMH1, ZNF821, DLX6, CD226, PTGIR, LRRC36, PHKB,
ZNF557, C1QL1, PPME1, SEMA3G, EDAR

Decreased expression (207):
AGL, ZNF395, PSMD5, PRDX2, ZMYM2, AOAH, CCN5, VCAM1, ATP5ME, EGR1, CERK, CORO2B, FUBP3, CKAP2, GALNT1, PTPRN, DUSP22, CHN2, GZMH, RNASEH2B, PPP2R2A, SLC12A6, HIC2, SAMHD1, TNFAIP6,
MTMR9, GFI1B, HTRA1, PRKAB2, MYBPC2, OMD, ADGRE3, DHRS7B, FCN1, CUL3, REG3A, REG1A, ZIC3, CSTF2, XPO4, FRAT2, RABGAP1L, SERTAD3, BICRAL, ANKRD2, REG1B, ACTN3, MAN2A2, PBRM1, AUNIP,
TENM1, CAB39, PLBD1, TZMP1, SHQ1, ARIH2, USP2, SPINK2, SORL1, ANGPT1, PADI4, NUDT15, URB2, CXCR2, PTPRD, HAS1, CYRIA, RNF44, CBLL1, LILRA2, VPS13A, ABCC5, ISCA1, RPRD2, SLC35D1,
UBAC1, GCNT1, HS3ST3A1, BORA, PITPNC1, SLC28A3, ZZEF1, FGL2, BLM, ACP6, GTF3C4, CD244, WASL, CCDC88C, ZBTB7C, ZNF668, FXN, CLINT1, CNNM4, SCN7A, RFC3, SVIL, INTS6, BRCA2, CD8A,
MACO1, OTOR, MFAP3, UPK1A, CBLB, NAA50, ERP44, POLQ, SCN1B, BCL11B, TRIB2, FOSB, FNBP1, ERBB4, APOBEC2, SCO2, JUNB, ANGPT4, TIMM10, ZNF24, FNDC4, L1TD1, HOXA4, ANKRD34C, IL1RN,
SPAG11B, BRD1, FOLR3, TPD52L2, MYOM2, TBCC, TLL2, PCGF3, AHSP, LHPP, CTRL, CHPF, JMJD4, CSTA, MOK, GID4, MYCL, ST8SIA5, UTF1, USP48, ECE2, PARP8, TNFRSF17, CELA3A, GPR176,
UFM1, CTRC, MAK16, STIL, TMEM11, NR4A1, RYR3, HMMR, AASS, MYOG, MAP2K3, KEL, ARSL, LIN28A, GOLPH3L, FBXO28, IFIT1, MAP2K4, GPR135, NEUROD1, SLC66A2, IAPP, CCDC69, GSK3B, UGT2A3,
TOP3A, ACTA1, ACSS3, PYGM, NUP153, ST3GAL5, UBR2, PENK, LGALS2, SMC5, TSC22D2, CDC25A, GLUD1, AMPD1, NR1H2, PDLIM3, MYL1, SLC12A2, CDC27, HAUS3, SSUH2, PMFBP1, CRTAM, TARDBP, BBX,
TSPAN4, TNNT3, TAF5, MATN3, PTPRCAP, PARK7, CLTCL1
